Organism: Mus musculus
Source: Enrichr library RNAseq Automatic GEO Signatures Mouse
Set type: genes differentially expressed between conditions of a GEO RNA-seq study

Up-regulated or higher (250):
Gpx2 Akr1b8 Rpl12 Ube2q2 Slc7a11 Nt5e Pogk P3h2 Dsg3 Gja1 Ralgapa1 Pgd Hif1a Txnrd1 Etv5 Klf7 Dhrs9 Tmtc2 Trib3 Klk10 Ddit3 Dusp5 Jag1 Itga6 Ptprk
Wdr43 Gstp1 Kctd15 Ftl1 Mtm1 Rhbdd1 Cpeb2 Mt2 Gch1 Cd68 Cat Sbf2 Qsox2 Klf9 Mast4 Golga4 Gjb2 Dmkn Zfp36l2 Sh3tc2 Sh2d5 Adtrp Mt1 Niban1 Gldc
Dusp7 Slpi Serpinb10 Phlda1 Zfp948 Srfbp1 Gfpt1 Fnip1 Ptgr1 Ppp3ca Slc20a1 Irs2 Lpl Rock2 Aldh3a1 Tsku Nqo1 Acox2 Usp31 Cers3 Blvrb Tmem181b-ps Uap1l1 Serp1 Lman1
Hyou1 Pfkfb3 F3 Hk2 Dip2c Fam110c Xbp1 Plxna2 Fos Lonp1 Dapk1 Gstm1 Ca12 Epgn Abcc1 Tmem39a Megf9 Fnip2 Srxn1 Spink5 Ghitm Fam135a Tsc22d2 Pim3 Slc22a23
Mafk Eif1a Abca12 Ipo7 Erlin1 Wdfy1 Angptl6 Abl2 Gsta4 Gclc Slc48a1 Tnfaip2 Sqor Itpripl2 Megf6 Cbr3 Krt6b Tkt Golim4 Ppif Vegfa Lgals9 Lipg Per1 Ugt1a7c
Hspa5 Tbc1d2b Pxdc1 Fth1 Bmp6 Gipc2 Irf9 Gnl3 L1cam Ptgs2 Rsad2 Ddx3y Egr1 Dock9 Slc25a37 Gstm2 Ubl3 Htatip2 Mycbp2 Hdac4 Slc16a1 Camk2d Ugt1a6b Selenos Ier3
Krt6a Gclm Eif1 Eprs1 Ppard Slc66a2 Pir Chd2 Dennd4c Crebzf Mfsd6 Mafg Sat1 Cdh13 Sbsn Nr1d2 Arid5a Dennd4a Sowahc Il1rn Zfas1 Epha2 Ereg Sqstm1 ADSS
Myc Ndrg1 Dgkh Ccnd2 Slc1a4 Ero1a Krt16 Adm Sec24d Aldh1l2 Lin54 Jag2 Xdh Esd Gadd45a Serpinb2 Ifi27 Vsig10l Rpia Atf6 Igf2bp1 Plekha5 Phyhd1 Adh7 Fam167a
Gpr161 Pcx Nr1d1 Gsta3 Rragd Dusp6 Epb41l4b Taldo1 Creg1 Kpna4 Padi4 Gsto1 Ugt1a6a Cyb5r1 B4galnt3 Procr Itpr2 IL1F9 Stc2 Hbegf H2-Q7 Camk1d Hspa9 Nrp2 Cth
Slc3a2 Pla2g4a Plk3 Map3k2 Kdm7a Duox1 Gsta1 Pdzd2 Gstp2 Clic5 Nrg1 Eea1 Vps37b Abcc3 Abcc4 Ppp1r15a Ltbp4 Rai14 Slc4a11 Oas3 Bcar3 Cxcl1 Trim47 Ckmt1 Cldn1

Down-regulated or lower (250):
Lox, Nectin4, Stmn1, Thbs1, Sorcs2, Edn1, Pde7a, Kif20a, Krt19, Vim, Pik3r2, Cyp1b1, Pclaf, Tyms, Lpcat1, Gm26992, Scx, Gxylt2, Elovl6, Akt3, Zbtb7c, Pxdn, Bmf, Il18, Anxa1,
Mmp2, Aacs, Dhx9, Atp2b4, Tardbp, Fn1, Amotl2, Hsp90ab1, Dennd2b, Ccn4, Klhl22, Tnc, Cfl1, Tpm1, Col4a4, Cpe, Timp2, Tubb2b, Bcl9l, Luc7l3, Nfix, Ppbp, Mest, Tmsb10, Limd2,
Acat2, Gusb, Ddah1, Bub1b, Mmp14, Arhgef17, Myh10, Hdgfl3, Plscr2, Igfbp7, Marcksl1, Fbn1, Serpinh1, Adamtsl4, Tuba1b, Cldn6, Vsnl1, Anxa6, Sun2, Loxl2, Lrp1, Adam23, Itgb6, Glul, Csf1,
Lgals1, Mycl, Sptbn2, Pdgfb, Sorbs2, Camk2b, Epm2aip1, Snn, Ptms, Chd9, Hnrnpd, Myl12a, Prelid1, Rin2, Sh3bp5l, Apbb2, Mcam, Sema3f, Filip1l, Adam12, Hspa1b, Epb41l2, Rbm3, Tmem176a, Cdon,
Foxn1, Akr1e1, Igf2, Grb10, Ctdsp2, Krt8, Adgrg6, Mxd4, Sox2, Myl6, Aplp2, Eno1, Aopep, Ldha, Ube2e3, Pik3r3, Nedd9, Osbpl3, Dkk3, Scara3, Pnp, Nes, Col1a1, Tpm2, Col4a3,
Slc16a3, Pmepa1, Fstl1, Fscn1, Acta2, Ttyh3, Stmn2, Tmprss11e, Tuba1a, Dhcr24, Lmnb1, Nfic, Mknk2, Tubb6, Inhba, Plod2, Col8a1, Tmsb4x, Scn5a, Sparc, Ntn1, Wdr6, Hspg2, Nnt, Pcdh19,
Baiap2, Sdc3, Tnrc18, Tubb5, Tmem64, Zfta, Eeig2, Mxra8, Tead2, Zmynd8, Fam32a, Scd1, Mvd, Moxd1, Mmp15, Basp1, Sox4, Ltbp1, Emb, Gfra2, Akt1, Col6a1, Fblim1, Lrig1, Ccdc68,
Itga7, Arhgef40, Amot, Cpt1a, Ctxn1, Chd3, Cdh2, Lasp1, Pik3r1, Sc5d, Wasf1, Acaca, Gadd45b, Sipa1, Ddit4, Mslnl, Col5a3, Ddr1, Fbln2, Cacna1g, Fbxo32, Cldn3, Wnt4, Srrt, Tmprss2,
Cdkn2a, Tubb4b, Fasn, Map2, Tmem132a, Miga1, Srsf3, Nuak1, Gli3, Sgk1, Trp53i11, Synpo, Top2a, Scd2, Crabp1, Cbr2, Pbxip1, Maged1, Hspa8, Mtch1, Cp, Plau, Slc4a4, Dbn1, Hmgn2,
Tcp11l1, Zmiz1, Cbx6, Dbi, Krt7, Dgcr8, Lgi2, Trp53inp2, Ncapd2, Rnf145, Dtx4, Cenpf, Ncbp2, Sh3pxd2a, Col5a1, Ptma, Frmd8, Lurap1l, Clu, Fzd2, Vcan, Anxa8, Lmnb2, Tmem176b, Ncam1

Gene list: Tumor-Derived Displays Upper Decreased GSE141311 1
Study: GSE141311
